Experiment: OVOL2 OE PC3 HUMAN GSE48230 RNASEQ DOWN
Species: Homo sapiens
Database: ChEA3 benchmark signatures
Content: genes that go down after a single transcription factor is knocked out, knocked down or overexpressed (GEO study)

Genes (393):
ABCE1, ACTB, ACTG1, ACTN1, ACTR1A, ACTR2, ADK, AIDA, ALDOA, ANPEP, ANXA2, ANXA5, ANXA7, AP2B1, AP2M1, AP3M1, APLP2, APOBEC3C, APP, ARCN1, ARF1, ARF4, ARHGAP11A, ARHGAP29, ARL6IP1,
ASPH, ATP5F1B, ATP5F1E, ATP5PB, ATP5PD, ATP5PF, AURKA, AXL, AZIN1, BAG3, BCL2L1, BIRC5, BMAL2, BSG, BUB3, BZW1, CALM1, CALR, CALU, CAMK2G, CAND1, CANX, CAP1, CAPN2, CAPZA1,
CCDC47, CCDC50, CCT3, CCT4, CCT5, CCT6A, CCT8, CD63, CDC20, CDC27, CDC42, CDCP1, CDH11, CDK1, CDK2AP1, CFL1, CHCHD1, CMPK1, CNIH1, CNN3, COL6A2, CORO1C, COTL1, COX7B, COXFA4,
CPNE3, CRABP1, CRTAP, CS, CSDE1, CSE1L, CSNK2A2, CTNNAL1, CUL2, CYCS, DCAF13, DCAF7, DEGS1, DHX15, DNAJA1, DNAJB1, DNAJC9, DNPEP, DSTN, DUSP6, DYNLL1, ECHS1, ECI2, ECT2, EEF1A2,
EIF1AX, EIF2S2, EIF2S3, EIF3CL, EIF3E, EIF3I, EIF4A1, EIF4G2, EIF5, EMP1, ENO1, EPRS1, ERGIC2, ESM1, EXOC7, F2R, F2RL1, FADS2, FAR2, FEZ2, FH, FKBP1A, FSTL1, FTL, FUS,
GAPDH, GHITM, GLO1, GLRX3, GMFB, GNAS, GNB1, GNPNAT1, GNS, GRB2, H2AZ1, H3-3A, H3-3B, HADHA, HAS3, HHLA1, HIF1A, HM13, HMGA1, HMGB1, HMGB3, HMGN2, HNRNPA1, HNRNPC, HNRNPK,
HNRNPM, HNRNPU, HOXB13, HPGD, HSP90AA1, HSP90AB1, HSP90B1, HSPA5, HSPA8, HSPA9, HSPD1, HSPH1, ICMT, IGFBP4, ILF2, INHBB, IPO5, IPO7, ITGB1, JPT1, KDELR2, KHDRBS1, KPNA1, KPNA2, KPNA4,
KPNB1, KRT75, LDHA, LDHB, LRPPRC, LRRC59, LRRK1, LTBP1, MAGED1, MAN1A1, MAPRE1, MCFD2, MDH1, MDH2, MGST1, MLLT11, MSMP, MSN, MT2A, MTDH, MTHFD1, MTPN, MXRA7, MYL12B, NAA50,
NACA, NAP1L1, NCEH1, NDUFB9, NEFL, NOL11, NOLC1, NONO, NOP56, NPM1, NUCKS1, NUDC, OAZ1, P4HB, PABPC1, PAICS, PAPOLA, PARP1, PCBP1, PCBP2, PCNA, PDIA3, PDIA4, PDIA6, PDLIM1,
PEBP1, PFN1, PFN2, PGAM4, PGD, PGRMC1, PHACTR3, PKM, PLAT, PLP2, PLS3, POLR2B, PPIA, PPIB, PPP1CC, PRDX1, PRDX2, PRDX3, PSMA3, PSMB2, PSMB5, PSMC5, PSMD1, PSMD12, PSMD2,
PTBP1, PTDSS1, PTGES3, PTMA, PTP4A2, PTTG1IP, RACK1, RAD21, RAN, RASSF8, RBMX, REEP3, RHOA, RMRP, RPL14, RPL18A, RPL26, RPL27, RPL28, RPL32, RPL35A, RPL36, RPL36AL, RPL37, RPL38,
RPL39, RPL41, RPL5, RPL6, RPL7, RPL7A, RPL9P8, RPLP1, RPLP2, RPN1, RPN2, RPS10, RPS13, RPS16, RPS19, RPS21, RPS23, RPS25, RPS26, RPS27A, RPS28, RPS3, RPS3A, RPS4X, RPS5,
RPS6, RPS7, RPS9, RPSA, RRM2, RSL24D1, RTN3, RTN4, S100A10, SAR1A, SCGB1D1, SDC1, SEC61A1, SELENOT, SEPTIN6, SEPTIN9, SERPINE1, SET, SFPQ, SH3BGRL3, SHISA3, SKP1, SLC20A1, SLC25A21, SLC25A3,
SLC25A5, SLC35F2, SMC4, SNRPB, SOX9, SPRY4, SRGN, SRMS, SRSF3, SSR1, SSR3, ST3GAL1, STARD7, STIP1, STMN1, SUCO, SULF2, SUMO2, SUMO3, SYPL1, TAGLN2, TALDO1, TARS1, TCP1, TEX261,
TIMP2, TM4SF1, TMBIM6, TMED10, TMED2, TMSB4X, TMX2, TMX4, TOMM70, TOP2A, TPM3, TPT1, TPX2, TRA2B, TRIM28, TUBA1B, TUBA1C, TUBB2A, TUBB4A, TUBB4B, TXNDC5, TYMS, UBA52, UBB, UBE2N,
UBE2V1, USP14, VCP, VDAC1, VDAC2, VIM, XPO1, XPOT, XRCC5, XRCC6, YBX1, YWHAB, YWHAE, YWHAG, YWHAQ, YWHAZ, ZWINT, ZYX
